Hydroxyurea_HepG2/C3A
Homo sapiens, Harmonizome dataset Tahoe Therapeutics Tahoe 100M Perturbation Atlas

Hydroxyurea perturbation in HepG2/C3A cell line (Tahoe Therapeutics)

Set type: drug perturbation
Association: gene-drug perturbation associations by differential expression of gene following drug perturbation
Measurement: gene expression by RNA-seq

Increased expression (100):
ERRFI1, ITGA2, IGFBP1, SPTBN1, HIVEP2, APOB, ELL2, SAMD4A, TRIO, ZNF292, KIAA1217, GPC6, DCBLD2, FCHSD2, FAT1, ATXN1, ITCH, SLC41A2, MRTFA, SMAD3, LRRTM4, FLNB, ASAP2, TF, BCL2L1,
PACSIN2, FOXO1, ADAM17, VMP1, TGFBR2, UBR4, DHRS2, JMJD1C, TBC1D22A, ITGB1, PLCB1, DENND1A, FN1, ABTB3, MTSS1, RUNX1, AFDN, ANXA5, SBF2, NFATC2, SVIL, WNK1, HIF1A, ESYT2, KCMF1,
PDE8A, ANKRD28, MED13L, MACF1, VPS54, NFAT5, ERC1, PPP2R2A, SLC44A1, SRGAP1, RNASEH2A, CARD16, DLC1, DENND5A, RBFOX2, NEDD4L, DOCK5, MBNL1, ARID2, RICTOR, DNAH17, PICALM, PTTG1IP, LRMDA, PHYHIPL,
BAIAP2L1, NF1, DDIT4, PTPRJ, PLAC8, GBE1, WSB1, RAB10, PTBP2, FBXO42, AGAP1, FAM193A, ARHGEF11, TANC1, CDK8, SHB, KDM7A, REL, ARFGEF3, SEC24A, NFE2L1, EGLN1, CELF1, HPCAL1, IGF2BP2

Decreased expression (100):
- IGF2 (insulin like growth factor 2)
- SERPINA3 (serpin family A member 3)
- APOA2 (apolipoprotein A2)
- TPT1 (tumor protein, translationally-controlled 1)
- TMSB10 (thymosin beta 10)
- HSP90B1 (heat shock protein 90 beta family member 1)
- SERPINA1 (serpin family A member 1)
- GPC3 (glypican 3)
- RPL11 (ribosomal protein L11)
- AHSG (alpha 2-HS glycoprotein)
- HSP90AA1 (heat shock protein 90 alpha family class A member 1)
- RPL35A (ribosomal protein L35a)
- ENO1 (enolase 1)
- AKAP12 (A-kinase anchoring protein 12)
- CPE (carboxypeptidase E)
- PLIN2 (perilipin 2)
- HSPD1 (heat shock protein family D (Hsp60) member 1)
- RPLP0 (ribosomal protein lateral stalk subunit P0)
- GNAS (GNAS complex locus)
- VCL (vinculin)
- DSPP (dentin sialophosphoprotein)
- RPS24 (ribosomal protein S24)
- FTL (ferritin light chain)
- TM4SF1 (transmembrane 4 L six family member 1)
- HSP90AB1 (heat shock protein 90 alpha family class B member 1)
- PERP (p53 apoptosis effector related to PMP22)
- ACSL4 (acyl-CoA synthetase long chain family member 4)
- EGR1 (early growth response 1)
- PABPC1 (poly(A) binding protein cytoplasmic 1)
- HLA-A (major histocompatibility complex, class I, A)
- RPL34 (ribosomal protein L34)
- MARCKS (myristoylated alanine rich protein kinase C substrate)
- APLP2 (amyloid beta precursor like protein 2)
- UBC (ubiquitin C)
- NPR2 (natriuretic peptide receptor 2)
- CP (ceruloplasmin)
- SERPINE1 (serpin family E member 1)
- APOE (apolipoprotein E)
- ISG15 (ISG15 ubiquitin like modifier)
- LYZ (lysozyme)
- HMGA1 (high mobility group AT-hook 1)
- RPS14 (ribosomal protein S14)
- GAPDH (glyceraldehyde-3-phosphate dehydrogenase)
- EPS8 (EGFR pathway substrate 8, signaling adaptor)
- RPLP1 (ribosomal protein lateral stalk subunit P1)
- AMBP (alpha-1-microglobulin/bikunin precursor)
- PRRC2C (proline rich coiled-coil 2C)
- ASPH (aspartate beta-hydroxylase)
- RPS19 (ribosomal protein S19)
- TMEM123 (transmembrane protein 123)
- RPL23 (ribosomal protein L23)
- SCD (stearoyl-CoA desaturase)
- PDIA3 (protein disulfide isomerase family A member 3)
- CALM2 (calmodulin 2)
- ZFP36L1 (ZFP36 like 1 zinc finger CCCH-type)
- FBF1 (Fas binding factor 1)
- RPL9 (ribosomal protein L9)
- CAMK2N1 (calcium/calmodulin dependent protein kinase II inhibitor 1)
- YWHAB (tyrosine 3-monooxygenase/tryptophan 5-monooxygenase activation protein beta)
- ATP1A4 (ATPase Na+/K+ transporting subunit alpha 4)
- EEF2 (eukaryotic translation elongation factor 2)
- P4HA1 (prolyl 4-hydroxylase subunit alpha 1)
- ATF4 (activating transcription factor 4)
- KTN1 (kinectin 1)
- LOC112694756 (uncharaterized LOC112694756)
- ITPR2 (inositol 1,4,5-trisphosphate receptor type 2)
- ATP1B1 (ATPase Na+/K+ transporting subunit beta 1)
- TRIP12 (thyroid hormone receptor interactor 12)
- TFPI (tissue factor pathway inhibitor)
- CKAP4 (cytoskeleton associated protein 4)
- PSMA7 (proteasome 20S subunit alpha 7)
- RPL12 (ribosomal protein L12)
- SLC16A3 (solute carrier family 16 member 3)
- NPM1 (nucleophosmin 1)
- SLC38A2 (solute carrier family 38 member 2)
- RRBP1 (ribosome binding protein 1)
- TIMP1 (TIMP metallopeptidase inhibitor 1)
- TAX1BP1 (Tax1 binding protein 1)
- PEBP1 (phosphatidylethanolamine binding protein 1)
- NAP1L1 (nucleosome assembly protein 1 like 1)
- STAU1 (staufen double-stranded RNA binding protein 1)
- RPS6 (ribosomal protein S6)
- PLA2G2A (phospholipase A2 group IIA)
- IFI6 (interferon alpha inducible protein 6)
- ROBO1 (roundabout guidance receptor 1)
- MYL12A (myosin light chain 12A)
- CALR (calreticulin)
- SLC38A1 (solute carrier family 38 member 1)
- MYL12B (myosin light chain 12B)
- CTSB (cathepsin B)
- MCL1 (MCL1 apoptosis regulator, BCL2 family member)
- A2M (alpha-2-macroglobulin)
- CANX (calnexin)
- CYB5R3 (cytochrome b5 reductase 3)
- ROCK2 (Rho associated coiled-coil containing protein kinase 2)
- RPL37 (ribosomal protein L37)
- RSL1D1 (ribosomal L1 domain containing 1)
- NEDD9 (neural precursor cell expressed, developmentally down-regulated 9)
- KIF21A (kinesin family member 21A)
- KRT18 (keratin 18)
